Organism: Homo sapiens
Source: Harmonizome dataset NIBR DRUG-seq U2OS MoA Box Gene Expression Profiles
Set type: drug perturbation
Association: gene-drug perturbation associations by differential expression of gene following drug perturbation
Measurement: gene expression by RNA-seq

Increased expression (1):
- LEFTY1 (left-right determination factor 1)

Decreased expression (1):
POMT2

Gene list: AA-80-IA90_10uM
Dose=10uM, Ethyl 4-amino-2-(methylthio)pyrimidine-5-carboxylate, CDK Inhibitors targeting CCND2, CCND3 (Novartis, 222666)
Link: https://pubchem.ncbi.nlm.nih.gov/compound/222666
